CPC002 HCC515 24H-bromocriptine mesylate-10.0
Homo sapiens, Enrichr library LINCS L1000 Chem Pert

Set type: genes differentially expressed after treatment with a drug or compound
Resource: https://clue.io/

Up-regulated or higher (89):
SLC38A7, RPL31, PLXNB1, PLXNA1, SPINK2, RAD50, SRPK3, PLXDC1, CLN5, B3GALT1, CLASP2, SERPINB13, PRX, SSTR3, SQLE, SPN, SERPINB3, CASP6, PODXL, PLOD2, RGS5, ADCY9, NPEPL1, THAP11, SLC22A5,
SOD2, EDA2R, CA14, FRS2, SOX11, ITCH, SLC25A1, SRGN, ERC2, EXOC6B, ADIPOR2, GATA2, DSP, PLP1, RPA1, SLC35E2A, GNAT3, SDHAF3, KCNK7, ASRGL1, BNC2, RNASEH2A, POP5, ATP11B, SLC35E1,
SLC3A2, C2CD5, NQO2, RREB1, INPP5D, PLSCR2, GDI2, C6orf120, SNAPC3, SIKE1, SPPL2B, CDK13, RIMS2, PLSCR4, PKLR, POLR3F, CYP1A2, CASP10, SLC22A1, RFX1, RFPL2, CRB1, CROCC, CBLL1, POLR2J,
AK2, SLC29A1, ELP4, SRC, CHCHD7, RPL18, OGT, ATP2C1, PLS3, ELK4, CYB561, DRD1, SLC30A10, SLC38A6

Down-regulated or lower (57):
- PHC1 (polyhomeotic homolog 1)
- CASP1 (caspase 1)
- IFI44L (interferon induced protein 44 like)
- GM2A (ganglioside GM2 activator)
- CNOT3 (CCR4-NOT transcription complex subunit 3)
- PNLIPRP2 (pancreatic lipase related protein 2 (gene/pseudogene))
- B4GALT7 (beta-1,4-galactosyltransferase 7)
- RNMT (RNA guanine-7 methyltransferase)
- DAXX (death domain associated protein)
- ABCF2 (ATP binding cassette subfamily F member 2)
- DPT (dermatopontin)
- DTX2 (deltex E3 ubiquitin ligase 2)
- AP1M2 (adaptor related protein complex 1 subunit mu 2)
- TCP11L1 (t-complex 11 like 1)
- DPY19L2P2 (DPY19L2 pseudogene 2)
- DOCK6 (dedicator of cytokinesis 6)
- ZNHIT2 (zinc finger HIT-type containing 2)
- BCR (BCR activator of RhoGEF and GTPase)
- COL8A1 (collagen type VIII alpha 1 chain)
- BICD1 (BICD cargo adaptor 1)
- ADRB3 (adrenoceptor beta 3)
- BDH2 (3-hydroxybutyrate dehydrogenase 2)
- LHX1 (LIM homeobox 1)
- AVEN (apoptosis and caspase activation inhibitor)
- WASF3 (WASP family member 3)
- CLPTM1 (CLPTM1 regulator of GABA type A receptor forward trafficking)
- SMYD3 (SET and MYND domain containing 3)
- IL22RA1 (interleukin 22 receptor subunit alpha 1)
- NPFFR1 (neuropeptide FF receptor 1)
- CNOT8 (CCR4-NOT transcription complex subunit 8)
- AP3S2 (adaptor related protein complex 3 subunit sigma 2)
- ST3GAL6 (ST3 beta-galactoside alpha-2,3-sialyltransferase 6)
- CYP2A7P1 (cytochrome P450 family 2 subfamily A member 7 pseudogene 1)
- CCDC91 (coiled-coil domain containing 91)
- AGPAT1 (1-acylglycerol-3-phosphate O-acyltransferase 1)
- KLHL35 (kelch like family member 35)
- DPYSL4 (dihydropyrimidinase like 4)
- ACRV1 (acrosomal vesicle protein 1)
- EPS8 (EGFR pathway substrate 8, signaling adaptor)
- EID1 (EP300 interacting inhibitor of differentiation 1)
- NOP14-AS1 (NOP14 antisense RNA 1)
- DDX28 (DEAD-box helicase 28)
- ATP6V0C (ATPase H+ transporting V0 subunit c)
- DNPH1 (2'-deoxynucleoside 5'-phosphate N-hydrolase 1)
- GPLD1 (glycosylphosphatidylinositol specific phospholipase D1)
- SATB1 (SATB homeobox 1)
- ATP6V0A1 (ATPase H+ transporting V0 subunit a1)
- GAPDH (glyceraldehyde-3-phosphate dehydrogenase)
- NR2F6 (nuclear receptor subfamily 2 group F member 6)
- IGFBP1 (insulin like growth factor binding protein 1)
- ZNF783 (zinc finger protein 783)
- EXT1 (exostosin glycosyltransferase 1)
- NPBWR2 (neuropeptides B and W receptor 2)
- PMP22 (peripheral myelin protein 22)
- RARB (retinoic acid receptor beta)
- CACNA1I (calcium voltage-gated channel subunit alpha1 I)
- KNOP1 (lysine rich nucleolar protein 1)
